# Replicative Senescence Reorganization Sites GSE59966 1

Organism: Homo sapiens
Source: Enrichr library RNAseq Automatic GEO Signatures Human
Set type: genes differentially expressed between conditions of a GEO RNA-seq study

Up-regulated or higher (250):
ADAMTS3 ADAP1 AK3 AKTIP AMPD3 ANK2 ANKRD29 ANO10 ANXA4 AOX1 ARHGEF37 ARHGEF4 ARL6IP5 ARMCX3 ARNT2 ASAH1 ASPN ATP10D ATP13A3 ATP2B4 ATP2C1 ATP6AP2 ATP6V0E1 B4GALT1 BCL2L2
BEST1 BMAL1 BMPER BNIP3L C1orf198 CACNB4 CCDC80 CCN3 CCND1 CCND2 CCPG1 CD2AP CD55 CD99L2 CDH13 CERT1 CFLAR CHMP3 CLIC4 CLIP4 CMKLR2 CMPK1 COXFA4L2 CPED1 CPQ
CSDE1 CSF2RB CSGALNACT2 CTIF CTSB CYP26B1 CYSTM1 DAB2 DDAH1 DDHD2 DDIT3 DDR2 DENND10 DGKI DKK1 DNAJB4 DNAJB9 DOCK7 DPYSL2 DYNC1LI2 DYNLL2 EFEMP1 ELL2 ELOVL5 ENPP4
EPG5 ERN1 F3 F8 FAM167A FAM177A1 FGF2 FGF7 FGL2 FKBP9 FLG FMOD FTL FZD6 GAB2 GADD45A GCLC GIPC2 GLRX GLS GNA14 GNPTAB GPR176 GRAMD2B GRIA3
H1-2 H2AC6 H4C9 HDAC9 HIPK2 HSD17B12 HSPB6 HTR2A IDS IFRD1 IGFBP2 IGIP INSIG2 IRAG1 ITGA11 ITGA2 ITGAV KANK1 KATNAL1 KCNB1 KCTD1 KIAA1191 KIF3B LACC1 LACTB
LARP6 LBH LDAF1 LEPROT LGMN LGMNP1 LHFPL6 LMO7 LRRC8D LRRFIP2 MACF1 MAP1LC3B MBNL1 ME1 MTURN MXD1 MXRA7 MYOF NALCN NCOA3 NEK7 NENF NEXN NFE2L1 NPAS2
NRCAM NT5C2 NUAK1 OSTM1 OXTR PALM PALM2AKAP2 PAPPA PAPPA2 PARD3B PARVA PCBD1 PCDHGA4 PCYOX1 PERP PGRMC2 PKD2 PNMA2 PPP1R3C PRNP PSAP PTGIS PTPRM PURA RAB18
RAB23 RAB6A RAB6B RARS2 RASA2 RASSF2 RDH10 REEP5 REXO2 RFLNA RIMS4 RNF11 RNF130 RNF14 RNF185 RNF187 RPL17-C18orf32 RRAS2 RTN4 SAMD4A SAT1 SCD SEL1L3 SERINC1 SERP1
SERPINB7 SERPINE2 SERPINI1 SETD7 SFRP4 SGTB SIDT2 SKIL SLC35F5 SLC41A1 SLC66A3 SLC9A7 SORT1 STIM1 STXBP1 SUMF1 SVEP1 SYNE1 SYNGR1 TBC1D4 TGFBR1 THAP2 TIPE3 TLCD2 TMBIM1
TMEM178B TMEM229B TMEM98 TNFRSF11B TP53INP2 TRAK2 TRAM1 TRNP1 TSC22D1 TSPAN3 TUB TUFT1 TXN TXNRD1 UAP1 UBE2E2 UCHL1 USP53 VCAN WWTR1 YPEL5 ZEB1 ZFC3H1 ZMPSTE24 ZNFX1

Down-regulated or lower (250):
ABTB3, AC004381.6, APOBEC3B, ARHGAP11A, ARHGAP11B, ARHGEF39, ARRB2, ARSI, ASF1B, ASPHD1, ASS1, ATAD2, ATAD5, AURKA, AURKB, BARD1, BIRC5, BLM, BRCA1, BRIP1, BUB1B, C18orf54, CBX2, CCDC8, CCNA2,
CCNB1, CCNB2, CCNE2, CCNF, CDC20, CDC25A, CDC45, CDC6, CDC7, CDCA3, CDCA5, CDCA7, CDCA8, CDK1, CDK2, CDKN2C, CDKN3, CDT1, CENPA, CENPF, CENPH, CENPI, CENPK, CENPN, CENPO,
CENPW, CEP152, CEP55, CHAF1B, CHEK1, CIP2A, CIT, CKAP2, CKAP2L, CKS2, CLSPN, COL27A1, CORO1A, CXCL1, DARS2, DBF4, DBF4B, DDIAS, DDX39A, DDX39B, DENND4B, DEPDC1B, DHFR, DLGAP5, DNAJC9,
DNMT1, DONSON, DSN1, DTYMK, E2F2, E2F8, EME1, EPHB4, ERCC6L, ESCO2, ESPL1, EXO1, EZH2, FABP5, FAM111B, FANCC, FANCD2, FANCG, FANCI, FEN1, FOXM1, GAS2L3, GINS1, GINS2, GINS4,
GMNN, GPR153, GTSE1, H2AZ1, HASPIN, HAUS5, HELLS, HHIPL2, HMGB2, HMGB3, HMGN2, HNRNPA3, HNRNPD, HNRNPL, HROB, IL31RA, INCENP, JRK, KIF11, KIF14, KIF15, KIF18A, KIF18B, KIF20B, KIF22,
KIF23, KIF24, KIF4A, KIFC1, KNL1, KNTC1, KPNA2, LIG1, LIN9, LMNB1, LMNB2, MAD2L1, MAMLD1, MASTL, MCM10, MCM2, MCM3, MCM4, MCM5, MCM7, MCM8, MDC1, MELK, MGME1, MTFR2,
MTMR4, MXD3, MYBL2, NASP, NCAPD2, NCAPD3, NCAPG, NCAPG2, NCAPH, NCAPH2, NEIL3, NEK2, NETO2, NRGN, NRM, NSD2, NUP107, NUSAP1, OIP5, ORC1, OSBPL7, PBK, PCNA, PENK, PHF19,
PIMREG, PKMYT1, PKN3, PLEKHA4, PLK1, PLK4, POC1A, POLA1, POLA2, POLD1, POLE, POLQ, PRC1, PREX1, PRIM1, PRR11, PTTG1, RAB7B, RACGAP1, RAD51, RAD51AP1, RBMX, RECQL4, RFC3, RFC4,
RFC5, RNASEH2A, RP11-424C20.2, RRM2, RUMY3, SACK1D, SAFB, SAPCD2, SCARA3, SEC16B, SFXN2, SGO1, SGO2, SH3BP1, SHCBP1, SKA1, SKA2, SKA3, SPAG5, SPC24, SPTLC3, STIL, STMN1, SUSD2, SUV39H1,
TACC3, TCF19, TDP1, TEAD4, TENT5B, TICRR, TIMELESS, TK1, TLL1, TMPO, TPX2, TRIM6, TRIP13, TROAP, TTK, UBE2C, UBE2T, UHRF1, VRK1, WDHD1, WDR62, WNT5A, ZGRF1, ZWILCH, ZWINT

Study: GSE59966
